Organism: Homo sapiens
Source: Enrichr library LINCS L1000 Chem Pert Consensus Sigs
Set type: genes differentially expressed after treatment with a drug or compound
Resource: https://maayanlab.cloud/sigcom-lincs/#/Download

Up-regulated or higher (243):
SENP3, MFHAS1, KLF5, MAPK1, IPO7, GPM6A, LIPG, PRDX2, FARSA, ABLIM1, THOP1, EGR1, PAX6, TMEM147, FABP5, GOLT1B, PDZD2, TCF12, SCNN1B, HES1, ACSL3, EPHA4, GGH, EIF5A, EFEMP1,
REPIN1, CEACAM8, GPRC5A, ADRB2, KANK1, F3, MAP4K4, DVL1, PRPF19, NECAP1, IFI6, FKBP1B, DPYSL3, PLA2G2A, ME2, FXYD3, KDM1A, LEF1, ABHD17B, TUBB4B, TMPRSS2, MAB21L2, SFTPA2, PLXNA2, GNPTAB,
PTCH1, FPGS, PHLPP1, TRIM36, POLRMT, ZNF106, MCM2, PFAS, ARG1, CD93, COPS7A, CAV1, DESI2, LMO4, MT1E, AHNAK, PTBP1, TRIM58, CD320, M6PR, DIO2, FABP7, PUS7, ERGIC2, FMOD,
GTF2I, CDK2AP1, TPD52, RPIA, SATB2, MMP8, GPI, RGS4, TMEM158, MRPL20, GANAB, PDAP1, HS3ST3A1, XRCC5, ARHGAP44, ITGA6, MAGEA4, SMC3, RNH1, SLC7A6, F13A1, NUTF2, FBXO11, MAGEA3, CTNND2,
SPARCL1, HBB, MAGEB2, SMYD2, CCND2, SLC4A4, PUM2, PRMT1, IDH3A, EIF1AY, SPOCK1, DMD, PALMD, FAM107A, PTGER2, MALL, CA4, EDNRB, CSGALNACT1, PHB2, RRM2, ID3, CDC25A, ITIH5, FGL2,
GPX1, LMO3, P2RX5, IL13RA2, SPTBN1, POLR3G, GALNT7, CNN3, AKAP12, RHOB, EMP1, BMP2, SCGB1A1, UNC13B, SFTPB, PKIA, OXA1L, NDUFAF3, WDR43, ELAVL1, SEC14L1, PTPRZ1, NFKBIB, CA2, LAMP3,
HMGA2, EIF4G1, SOBP, CD302, CD44, HNRNPR, RRS1, AQP1, EIF4H, DNAJA3, MAGEA6, AMD1, XPO7, HLA-DQB1, PLBD1, MAGEA12, PODXL, WIF1, NFIB, NFATC3, FCN1, RNF167, ACTB, AHCYL2, TKTL1,
ERG, GALNT12, GAS7, ACKR3, ZNF692, PARM1, PLTP, EXOSC4, MTUS1, ATP1A1, NAA15, ENC1, AQP4, MT1X, SERINC5, CLCA4, EFNB2, MEF2C, CWH43, TMEM70, TPPP3, GSPT1, CD177, TIE1, HNRNPU,
EIF2S3, TMEM259, SLC16A1, NETO2, CASP2, TACSTD2, NUCLEOLIN, SLC5A6, HNRNPL, XK, DUOX1, RAD23B, MECOM, HK2, PTPRD, SERPINA3, LGR5, USP7, HEY1, CTSH, ANOS1, CCDC47, FASN, AFG2B, SFTPD,
PCSK5, MSMB, RPS6KA1, TSPAN8, KLK11, PGC, GAP43, ALDH1A3, NRN1, LANCL2, SRSF1, GLUL, FGFR3, ADIPOR1, STOM, BCLAF1, CYCS, DDX11

Down-regulated or lower (246):
ABCC3, ABHD4, ABHD6, ACAT2, ADD3, AGT, AHR, AKR1B10, AKR1C1, AKR1C2, AKR1C3, ALB, ALDH1A1, AMIGO2, ANXA13, ANXA4, APOBEC3B, APOH, APPBP2, AREG, ARG2, ARMCX6, ASB13, ASS1, ATF3,
AZI2, BAD, BICC1, CA12, CBS, CCDC90B, CCL4, CD52, CD69, CDC25B, CDKN1A, CEMIP, CEP57, CGA, CHAC1, COL9A3, CPA3, CPB1, CRABP2, CREM, CRYAB, CSRP1, CTH, CTSK, CX3CL1,
CX3CR1, CXCL12, CXCL13, CYFIP2, CYP1B1, CYP3A5, DAB2, DDIT3, DEFB1, DEGS1, DHCR24, DKK1, DLK1, DNAJC12, DOK5, DSP, EEIG1, ELF3, ENPP1, EPCAM, ESR1, EVI2A, FADS3, FAM13B, FGB,
FST, FTH1, FXYD5, G6PD, GABRE, GABRP, GCLM, GCNT3, GDF15, GLRX, GNG11, GNMT, GOT1, GPR137B, GPX2, GRAMD1C, GRAMD2B, GSTM3, GTPBP8, HAT1, HGD, HMGCR, HNMT, HOXB2, HOXB6,
HOXC6, HPGD, HSD17B7, HSPA6, HSPA8, IDI1, IER5, IGFBP1, IGFBP4, IGSF1, IL17RB, IMPA2, ITGAV, JUP, KLF6, KLRK1, KRT14, KRT15, KRT17, KRT18, KRT19, KRT23, KRT8, KRT81, LACTB2,
LAPTM4B, LDOC1, LIPA, LITAF, LPAR1, LPIN1, MAMLD1, MATN2, MDK, MEIS1, MME, MMP7, MSMO1, MTA1, MYO6, NAT1, NCOA2, NELL2, NNMT, NQO1, NR0B1, NTS, NUP210, NUPR1, NVL,
OLFML3, OPTN, ORAI3, OSBPL8, OSER1, PAPSS2, PBLD, PCK2, PCOLCE, PDCD4, PDGFRA, PDZK1IP1, PERP, PFDN4, PHGDH, PHYH, PIK3IP1, PLAAT3, PLAAT4, PLSCR4, PRKCA, PSAT1, PTER, PTN, PXDN,
PYCARD, QPRT, RAB13, RAB40B, RAI14, RBP4, RGS2, RNF128, RPS27L, RUNX3, SAMSN1, SC5D, SCGB1D2, SCGB2A1, SCGB2A2, SELENOP, SEMA5A, SERPINA5, SERPINE2, SESN1, SIRT3, SKAP2, SLC1A1, SLC1A4, SLC27A2,
SLC38A1, SLC3A1, SLC3A2, SLC67A1, SLC7A11, SLC7A7, SLCO3A1, SMAD3, SNAI2, SPART, SPINK2, SPP1, SRGN, STAT4, STC2, TBL1X, TFPI, TGFBR3, THBS2, TIMM22, TM4SF1, TM4SF20, TM4SF4, TMEM14A, TMPRSS3,
TNFAIP8, TNFRSF10B, TOB1, TOM1L1, TPBG, TRIM29, TSC22D3, TSPYL2, TST, TXNDC9, UGT2B15, VAMP8, VCAM1, VEGFA, VNN1, VTCN1, WT1, XCL1, YPEL5, ZBTB20, ZNF165

Gene set: Thenoyltrifluoroacetone
